Organism: Homo sapiens
Source: Enrichr library L1000 Kinase and GPCR Perturbations
Set type: genes differentially expressed after knockdown, knockout, mutation or overexpression of the named gene
Resource: https://clue.io/

Up-regulated or higher (300):
CBFA2T3, NCAM2, CSNK1G3, EEF1AKMT2, CLOCK, IFNA16, SNRPN, CEP57, CACNA1G, LOC100287387, CNOT4, NAT8, TTPAL, PROZ, MAML3, H2AP, KCNJ13, PTTG2, RFX1, HADHB, KALRN, CLN8, PDYN, GJA5, HEMK1,
PDHA1, TNN, CCL13, HNRNPUL1, RREB1, IFNA7, SLC33A1, NUDT13, FSTL4, EEF1A1, SLC4A5, DDC, H2BC13, GUCA1A, KIAA1614, MED22, PLEKHA8P1, SPATA31F2P, A4GNT, MEPE, TREX1, CTRB2, LGALS13, CAMK1G, IL1RAPL1,
SETDB1, LOC100505960, CACFD1, KIF17, VDR, PDE12, DIDO1, NHERF4, MSX2, PHKA2, GJA8, PDCD11, COA7, MLNR, SLC10A1, CHRNG, SPP2, KPNA5, KIAA0753, FBXW10B, COQ7, MBD1, GALT, IL18BP, SOX1,
AGO3, DPP6, HSPB7, MSL3, ZNF710, RAB17, PCDHGB6, SSTR4, INE1, ADGRE3, WIZ, CDC14A, USH2A, MYO7A, RHO, AGBL3, MAP3K8, RFX3, HYMAI, LHCGR, ZNF224, CCNA1, RPS20, ALPK1, WASF2,
KCNK5, UBA7, PPFIA2, SSX3, REST, DR1, DLG4, CLPS, SFI1, ST8SIA5, LAS1L, PKD2L1, SLAMF1, TAPT1, KCNJ5, NCBP1, HOXD13, IFNA4, MICOS10P1, DAB1, ASPHD1, KRT19P2, TAAR5, MED13L, RITA1,
CYP4A11, KDM8, HOXB8, ZBTB33, HAND1, BAGE, URI1, NAG18, RTN4, PARVB, LY6G6E, ARHGEF9, SAXO6, MAK, DENND6B, IFNA21, ITGA9, FCF1, BICDL1, ZNF154, GPR75, DNASE1, PTENP1, YWHAB, PCDHGA1,
NEMF, CHAT, IKBKG, L3MBTL1, MYH3, EYA4, WFDC8, LOC257152, BAIAP3, ADRA1A, LOC441204, PDE1C, MVP, RAVER2, GUCY2F, RAB9BP1, IFT56, GRM2, ZNF674, SLC4A10, DCSTAMP, SNX16, RPL5, MTRF1L, KRT16,
KSR1, IL12A, LOC441601, EDA, RPS14, PCDH11Y, APOA4, DLL3, RPS19, SCARB1, C3orf36, ZNF208, MREG, SMAD9, CFAP45, MUSK, RPL35A, MYEF2, TIMM22, VIP, BRD7P3, MORC2, PPIA, MACF1, RYR2,
CNIH3, H4C7, RPS3A, KCNQ1, SPTAN1, KANSL3, ZNF529, IL17B, ZNF331, SYNGR1, IFNA8, TTI1, PRMT7, YTHDF3, PHF20L1, CLCA3P, H2AC15, MPI, PRY, PHF7, HCRTR2, KIAA1661, UNC5B, RIPOR1, ZNF223,
ATP6V1C1, MMP24, INS, KNL1, HECW1, CEP164, SCO2, VN1R1, SPTBN5, CXXC1, SYT12, ZP2, CDC40, MVD, NR5A1, CDH15, TAF1, TRPC5, RPGR, EXOSC7, HNRNPA3P1, ADAM18, ZNF79, KLRF1, CHMP5,
ZNF471, SRSF8, GJA9, TFPT, VDAC1, SYT13, SNTB1, PRICKLE3, PIAS2, DOT1L, CARD9, VEZT, CCL24, MRPL24, ZNF80, ZNF355P, OSGIN1, PDE6H, CFAP74, GRAMD1B, KIAA1654, MAB21L4, LTC4S, LRRC8B, DDT,
GNAS, MGAT5, FUT5, CDKL5, IFT57, REPS1, IL11RA, ANXA2P3, LRRC19, ZNF549, GPR12, CFAP43, B3GALT1, DDIT4, TRPC7, AMELX, ATP4B, CBX6, MGC2752, MIR622, TPT1, QTGAL, NAIP, HERC2P3, PMS2P4

Down-regulated or lower (300):
EFR3B, MBP, TMEM127, CHMP1A, PTPN21, SLC38A4, NGB, RAF1, CEBPE, TLE1, CCDC71, EIF5A2, CRBN, BRAF, SEC14L4, RPA2, MSH6, ITGB8, NKX2-8, ATP6V0A2, NMT2, WDR77, SMAD4, SLC15A1, CEP97,
SQSTM1, TJP1, CHRNB1, OPRM1, PLOD1, MOCS3, ERCC8, OPN1SW, TRAPPC9, LRRC75B, ZNF286A, POLR2A, PLEKHB2, REEP2, PHLDA1, ETV5, TMEM115, CCDC40, POMT1, SLC35C1, ZC2HC1A, GNB1, VAMP3, ST3GAL2, GATAD1,
PRKCA, DLK2, MIER2, WNT3, SDAD1, WDCP, CYP24A1, GIP, FANCC, GRIN2D, NUDT7, RETN, SUMO2, IL4, PSMC3IP, NOS1, HTR1A, NRL, DAPK2, KIF20B, MUTYH, PLOD3, SDF2, SGCB, PDXDC1,
DUSP3, ADAM5, KCNV2, CD1C, ERAP2, TMEM214, GLI1, MYO9A, AKIP1, CEND1, PCYT1A, EPHB2, GMPR2, WIPI2, ABCA1, SIGLEC5, ICMT, GTF2IRD1, KDM4D, KDM3B, UBOX5, TM9SF1, MALT1, NUDT1, SLC12A4,
LSG1, TEDC2, RNF8, SLC67A2, ZFYVE21, HTR1D, NUP62CL, THAP3, MRPL9, BRD3OS, HCFC1R1, CCDC93, SAR1B, CADPS, HMGCS1, PSMB6, NOL9, PROP1, SNAP25, WTAP, HRH2, CEBPZ, ORC5, HOXA1, ELAC1,
MED16, CENPI, LRIT1, CDK5R1, RTF1, ZER1, CSK, PCDHGC3, ZKSCAN8, SLC26A1, GEMIN2, TYRO3, FAM66D, CAPZA2, ANXA2, CYP2A13, CALCR, MTOR, RUNX2, CLASP2, PAK2, RHOBTB2, KIR3DX1, OR7E19P, MORC4,
IL9, PAXBP1, GNB5, CRYBB3, SLC6A5, NFKB2, IL1A, SNAP91, SMPD1, TRIM48, RP2, AMFR, NFKBIA, LPXN, STMN2, DGCR5, SUPT6H, NF1, NYX, HDGFL3, MED18, DGCR6L, STAM2, PLA2G3, GSN-AS1,
LPAL2, PARP1, GINS3, TOP3A, SLC35E2B, C11orf24, FOXC2, CR1, PCK2, IRGC, PLEKHM2, SMARCAL1, KCNJ12, TIPARP, PCLAF, CREBBP, ESD, PLEKHA1, PDK1, CYTH3, ITGAE, CACNA2D1, TRAM2, NUP160, TCF3,
MOSPD3, UBE2D1, MST1L, TMEM209, STOM, PAQR4, CYRIB, BNIP1, KIT, KRT7, ZSCAN32, HS2ST1, PCDHA3, TEX41, NPAS3, CDK4, SIRPB1, MST1, GPR161, MEF2D, RBBP9, RER1, TRIM33, SYDE1, EPB41L2,
GTF2A2, HJURP, GPRC5B, ZNF200, AMBP, PALB2, MINAR1, SLC23A2, SETD4, DMWD, FUBP3, SLC25A30, GPR37L1, RBPMS, RBMXL2, RAB33B, NAGLU, NANOG, SENP2, DKKL1, STX11, ADRB2, TRPV1, SLC37A4, LIG3,
PI4KB, STARD8, GDAP2, OLIG2, SLC35F6, ZNF221, LYPLA2, RPS6KA3, PCNA, EHHADH, DOCK4, YIPF3, NAGK, AFM, SDHB, MTCL2, CSTF2, NPAT, SLC36A1, PLLP, MAP3K7, MAP3K9, SLC5A6, FOXE3, ABCB9,
PLSCR1, DDX19A, YIPF1, PADI4, KCNC3, THNSL2, MROH9, H2AC13, ANAPC1, CYB5R4, ERAL1, ZFR2, CDC25C, EMSY, PRCP, RUFY1, VPS33B, ZBBX, MAVS, AGK, ERC1, NPHP4, TTC38, CREG1, PON1

Gene list: CAMK2D knockdown 96h MCF7
